CPC003 PC3 6H-BRD-K10705233-10.0
Homo sapiens, Enrichr library LINCS L1000 Chem Pert

Set type: genes differentially expressed after treatment with a drug or compound
Resource: https://clue.io/

Up-regulated or higher (32):
- PMP22 (peripheral myelin protein 22)
- PHC1 (polyhomeotic homolog 1)
- NPBWR2 (neuropeptides B and W receptor 2)
- HIC2 (HIC ZBTB transcriptional repressor 2)
- PNLIPRP2 (pancreatic lipase related protein 2 (gene/pseudogene))
- ST3GAL6 (ST3 beta-galactoside alpha-2,3-sialyltransferase 6)
- ITGB3 (integrin subunit beta 3)
- MTHFR (methylenetetrahydrofolate reductase)
- RARB (retinoic acid receptor beta)
- SEC63 (SEC63 protein translocation regulator)
- PTK2B (protein tyrosine kinase 2 beta)
- KDM3A (lysine demethylase 3A)
- FAM120A (family with sequence similarity 120 member A)
- NALF2 (NALCN channel auxiliary factor 2)
- NRG1 (neuregulin 1)
- PMPCA (peptidase, mitochondrial processing subunit alpha)
- RFC5 (replication factor C subunit 5)
- NOS3 (nitric oxide synthase 3)
- BTF3P11 (basic transcription factor 3 pseudogene 11)
- EPS8 (EGFR pathway substrate 8, signaling adaptor)
- IFI44L (interferon induced protein 44 like)
- IGHM (immunoglobulin heavy constant mu)
- IL17RC (interleukin 17 receptor C)
- CNOT3 (CCR4-NOT transcription complex subunit 3)
- NPM1 (nucleophosmin 1)
- PLCB3 (phospholipase C beta 3)
- NR2F6 (nuclear receptor subfamily 2 group F member 6)
- CALY (calcyon neuron specific vesicular protein)
- NEU2 (neuraminidase 2)
- APOE (apolipoprotein E)
- RASGRP2 (RAS guanyl releasing protein 2)
- KIF22 (kinesin family member 22)

Down-regulated or lower (12):
AMBN, CCR9, EIF5A, GNL3L, CLEC7A, ACTL8, TFDP1, BAIAP2, CAPN10, SESN1, FEZ2, CHD8
